BRD-K05228434
Homo sapiens, Harmonizome dataset LINCS L1000 CMAP Chemical Perturbation Consensus Signatures

Set type: small molecule perturbation
Association: gene-small molecule associations by differential expression of gene following small molecule perturbation
Measurement: gene expression by L1000 assay

Increased expression (208):
CIRBP CXCL3 RAB31 G0S2 PPP4C ELSPBP1 S100A13 RUSF1 H1-10 WTAP ARF5 CBX3 CBX8 ZNF226 NELFB CXCL5 FPGS NDUFA9 NUDT1 NXPH3 CXCL2 TRMU ABHD17A EXOSC9 TWF2
TXNRD3 CDC34 EMC9 TRAPPC3 PROX1 SURF1 DUSP21 MAGEB2 MMP9 TPD52L2 AUP1 ICA1 ZMYM1 FASTK ABCB8 ABHD10 CCDC85B MPG SNX2 RECQL4 CXCL8 KRT33A YIPF2 OLFM4 FAM90A1
PPP2R3C LZTFL1 DPM3 H2AC18 PARL SNX6 PPIE QSOX1 CFD REG3A CDK1 TMEM106B UBE2I TMEM106C POLD2 P4HA1 TSPAN4 MAGOHB SPI1 TOR3A NCAPH2 ATP4A MYL1 SLC25A11 FKBP14
SPHK1 REG1B EN2 BIRC5 GINS2 ZNF785 PHEX CCNB2 TIPRL CSN1S1 INTS15 REG1A MYT1 CRTAM RNF7 SIKE1 NMU POLR2H SFI1 ASIP TM4SF20 DECR1 CCDC88A UBXN6 CNTN1
MASP1 TRIP13 PTGS2 NFE2L2 UCKL1 RALY DGKZ OGDH GABRA6 ARHGAP4 LOC283683 ELP5 EGFL7 POLE MMP20 NDRG2 EMILIN1 SCAND1 TSPAN5 RNASE1 GTPBP2 RHPN1-AS1 NAP1L4 RXRB STAMBP
BRD9 PKDREJ IFNAR1 CHMP1A HGS MTG1 E2F1 POM121L9P REX1BD SNAPC1 INTS1 HEMK1 CGREF1 WRAP53 ERI2 CBLIF XPNPEP3 AQP9 SPEG C1orf159 RALGDS CLDN5 KLHDC3 ARPC1B IRX4
SLC2A8 CUL9 KLHL22 PKD1 FKBP4 CENPBD2P SLC11A1 MLX FGGY AAGAB ATP5F1E CST8 GRTP1 STAG3L4 ARL4A GRM4 IFT56 H2AC8 LIPF SDF4 MATCAP2 ANAPC2 BBS10 RIBC2 RPL10L
RRM2 MRS2 METTL22 PYGO1 DPY19L1P1 NSL1 SPC25 WDR25 SGTA PTPRH HSPBP1 STMN1 ING4 PRDM12 ATXN7L1 KLHDC4 YEATS4 SEC23A RHOB S100A8 KRT31 CRISP1 C17orf75 CCK SLC25A30
THAP7 VSIG10 FAM169A GNA12 TUBB4A RNASEL PCSK1N NRN1

Decreased expression (191):
IQGAP1, DOCK2, ACLY, ATP2A2, RASGRP3, PPT2, ECPAS, PPP2CA, PALMD, HNRNPAB, TADA2A, ST6GAL1, ANKS1A, RPL27A, PIP4K2A, TRIM22, TAF4B, CCNG1, USP6NL, PITRM1, MYOF, BICD2, TJP2, HLA-DQA1, PIEZO2,
SEC31A, SYNE3, HSPA12A, FHOD3, PARVA, GFRA3, DTX4, ATXN7, HABP4, IARS1, XPO7, CANX, CDC14A, HSD17B4, USP25, HLA-B, FAF2, ALAD, CPSF6, EPRS1, AP3B1, SLC9A7, MCCC2, KIF13B, SRPK1,
HSP90AB1, DMD, MAN2A1, MYH10, DPP4, XPOT, KCNAB2, RACK1, MAN2B2, SKAP1, DHCR24, AGTPBP1, MINDY3, MLEC, SPG21, CDH6, CDK2, ZFC3H1, RPS10, XPC, ADAMTSL3, SNTB1, ALDH7A1, AVIL, EHBP1,
CLIC4, ALDH18A1, SLC7A1, ADAR, FLT1, FLOT1, SLC35D1, TSPY1, PDZD8, FZD4, CLIP1, CARD8, MACF1, ARFGEF1, CCKBR, AQR, ATP10A, PDIA5, FAM174B, LARP1, GPATCH8, SKIC3, SH3BP4, ANKS1B, TBC1D9B,
RSF1, TOMM20, TBCE, UPF2, UBR5, GLUD2, KRT76, FTO, TXN, XRCC5, LRRC8D, CDK7, STAT1, SCRN1, CTNNA1, PPME1, SEC14L5, CD74, CELF2, HSPA4, CELSR1, SEC14L1, VWA8, SYNJ2, EIF5B,
RAPGEF2, LARGE1, WNK1, ATXN2, SLC15A3, EIF4B, PROSER1, ELOVL5, COBLL1, RPS6KA3, TRIO, TCERG1, FNDC3B, ATXN1, ASAP1, MDN1, LPAR3, RTN4, PCBP1, OAS2, CHD7, PARP4, BBS1, NQO2, TRAPPC10,
DNAJA1, SLC35F2, IK, ZC3HAV1, SLC17A1, ELP1, GNAQ, CDC42BPA, NARS2, PCBD1, GNPAT, B3GNT2, NACA, EIF4G3, SLC26A2, AIFM1, BTF3, ACADL, KAT7, TAP2, CLIC5, PRDX6, FBXW11, HLA-A, TMEM212,
NOAZFP, SLAMF1, PNOC, AARS1, UBAP2, ERC1, POLA1, NPR2, CNDP2, CDKN2A, CDK18, CRHBP, TCEA1, RARS1, HMBOX1, ANXA5
